SB-939
Homo sapiens, Enrichr library LINCS L1000 Chem Pert Consensus Sigs

Set type: genes differentially expressed after treatment with a drug or compound
Resource: https://maayanlab.cloud/sigcom-lincs/#/Download

Up-regulated or higher (244):
GPC3, GLRX, ADGRG2, THBD, PRSS3, SALL2, RIMS3, POLG2, IFT57, LAPTM4B, ADH1B, WNT5A, MAOB, ZNF277, ENO2, COL1A1, TCEA2, SGCE, TGFBR2, NLGN4X, STN1, TSC22D1, TMSB15A, NUDT6, MGST3,
HCFC1R1, GABARAPL2, SOX11, NIT1, ALDOC, SORBS1, MYH10, COASY, CHRDL1, POLD4, CPVL, NOTCH2, WWTR1, DCPH1, ABCD3, BLVRA, RTN2, CDA, CAV1, BLVRB, FKBP1B, HAL, GALNT6, CPD, FABP7,
RAP2A, DNAJC12, AP1S2, LTA4H, GBP2, F2RL1, SERPINE2, KIF5C, GCA, CSF1R, ARL3, CDK5, IL33, DCTN3, LRRC1, KIFAP3, SORL1, TUBB2B, JAG1, GM2A, S100A8, AKR1B10, TRIB2, RABAC1, BEX3,
RNF167, PFKM, CD55, ATP6V1A, TUBB4A, DYNLT3, TAC1, HPGD, DUSP6, PRAF2, MAF, CSRP1, CAMK2N1, GPR137B, CYFIP2, POLR3G, HSPA2, TIAM1, NCAM1, SRD5A1, PRKACA, DNM1, IFI6, AREG, C4BPA,
GSTA4, JARID2, HMG20B, CRABP2, GULP1, NEDD8, ABCG2, TFPI2, CAV2, CYB5A, TPBG, AKAP12, CP, ITGA3, GRK5, SYT1, NIPSNAP1, SPAG16, UBE2L6, INSIG2, ABCA8, CSTA, EEF1A2, LIPA, HEBP1,
S100A14, ITM2C, HEY1, RPA3, PCMT1, SFXN3, MPC1, GRN, ATG3, SIX1, ATP1B1, SLC1A1, ZDHHC6, ADRB2, PRDX2, ARHGEF3, FOXO4, NELFE, IGFBP3, TIMM9, TSPAN13, PID1, PLIN2, PLAAT3, OSBPL10,
NDRG1, VPS28, TFPI, TCN1, SPP1, TMEM14A, WDTC1, SERPINA5, ARHGAP29, SH3BGRL3, RNF128, CBR1, EPB41L2, PCSK1N, SPON1, ADGRF5, MNAT1, NHERF1, QPCT, ABLIM1, TCIM, NPY1R, ITM2A, PEX3, NSG1,
ST3GAL5, SCNN1A, PIEZO2, MFAP2, IER3, LEPROTL1, PBX1, DHRS1, ATP1A1, LPXN, FADS3, TAGLN2, CPA3, NRN1, SCGB2A2, IFT27, CDIPT, PLP1, CREG1, AHNAK2, ASPH, AAMDC, RAP1GAP, MXI1, GPD1L,
REEP1, TUBB2A, GPX3, PNMA2, TMEM45A, TMEM100, EPHX1, PLS1, TPD52, NDRG3, LPAR1, ABHD6, CHP1, VAT1, SLC46A3, CLDND1, MTUS1, PDE6D, FLRT3, TNC, MMD, CFD, RAB29, APOD, TNNT1,
CA2, IFT52, MLF1, EDNRB, SERPINB9, TACSTD2, ORMDL2, SKAP2, NME7, GNAO1, B4GAT1, RBKS, PCYOX1L, PEG10, FBLN5, CPS1, PLAT, EMP2, TRAK2

Down-regulated or lower (243):
DNPEP, POSTN, TNIP2, CDT1, CNOT4, CCNB2, MPDU1, NCF4, PLP2, DUSP2, CASC3, SULF1, KDM5D, DOCK10, FGFR3, CXCL11, ANKRD10, RCN1, BAZ1A, FXN, DCTD, HMGB1, CEBPG, CXCL10, PRC1,
FOXM1, FKBP11, COL6A2, PDE4A, DPH2, POLE, WTAP, NID2, ARHGAP1, SLC19A1, KIF20A, KHNYN, COL3A1, MEPCE, TAX1BP3, HNRNPM, AKR7A3, PRKRA, TRIM29, PHF2, GPX7, AUTS2, CTSS, TRIM8, MAN2C1,
ELF4, PFKL, SPAG7, SIK1, RNH1, BRD1, PIEZO1, SLC5A6, AKR7A2, ACAT2, GINS3, TWF1, RTP4, KLHL21, PPIF, ZFP36L2, SSR4, MMP12, GSAP, LRRC41, REPIN1, LANCL2, RIF1, PDGFA, STAG2,
UPF3A, BAZ2B, DPP3, SUMO3, SLC7A1, CXCL9, FST, KRT5, CKS2, ADI1, MCM9, PTX3, CASD1, NFKBIA, DNAJC2, ADGRA3, APOBEC3B, CXCL13, LSS, SQSTM1, RABEP2, NUP58, CHI3L1, FAM193A, HDDC2,
LMNB1, BCL7B, PSAT1, PHIP, GTSE1, CRTC3, CCL5, RBM38, HDGFL3, NSD2, TRAF3, SREK1, TIMELESS, TNPO1, ZEB1, VBP1, ODC1, RGS12, FASN, HGSNAT, CDC25A, AZU1, HNRNPAB, MTMR1, ZNF282,
PARVB, CSF2RB, ING3, MTHFD2, GPX1, EIF5, MICALL1, IDO1, RNF6, SIRT1, LTF, HSPH1, FXYD3, GZMB, SLC47A1, CTSK, VTCN1, EOGT, DDX21, TAPBPL, AK4, SRSF7, SLC35D1, TEAD4, ALDH5A1,
PSMB10, TLK1, TP53, SPRR3, SENP6, HSPA9, OGFOD3, GBE1, MCM5, STC2, KEAP1, NKX3-1, ZBED1, TRRAP, POLR2A, CDCA8, SCUBE2, SHMT2, GSTT1, ACYP2, MSMB, PUS7, PABPC4, ECPAS, ANP32B,
PYCARD, MEIS2, GREB1, NID1, CTPS1, NFKB1, HSPD1, NSMAF, DKC1, JCHAIN, TP53I3, RPL10, TFF3, CCNA2, PLBD1, BCLAF1, KAT6B, HMGB2, PHF11, ABCC4, CDK2AP1, UBE2C, FBXW4, COL5A2, AVEN,
FOSL1, KLK11, AKAP8, NAXD, DNAJC9, P4HTM, PMF1, AKT1, GALNT7, PHACTR2, NNT, PCBD1, IRAK1, ATF5, EIF1AY, COL9A2, HERPUD1, KIF4A, DLC1, MSRA, CYP20A1, RCC1L, KDM3B, CYTIP, CHAC1,
SUV39H1, TMEM268, CRTAP, MKI67, MYB, MDK, KRT13, SLC16A1, ST7, ADM, NDUFB2, TNFRSF17, XBP1, DLG5, NUPR1, ISG20, TYMS, HIVEP1
